Set: GSE220806 1 V 3 PROGESTERONE HUMAN
Species: Homo sapiens
Database: Enrichr library RummaGEO DrugPerturbations 2025
Study: GSE220806
Set type: genes differentially expressed after treatment with a drug or compound
Resource: https://rummageo.com/

Up-regulated or higher (998):
NCAPH, LRIG1, CPAP, TICRR, S100A3, XRCC2, PPIA, HNRNPA3, C5, MTCL2, TTF2, NEK4, TBCE, CLN6, TK1, HNRNPUL1, PFN1, HYLS1, CDC20, RAD54L, DDX46, FIGN, NUP160, SGO1, KCNN2,
TOPBP1, PYDC1, CACYBP, NUDCD2, VARS1, SFMBT1, TRIM59, CCDC190, POMK, TONSL, ANP32B, MTHFD2L, NEURL1B, WBP2NL, DCTPP1, AURKB, GNPDA1, JPT1, ATAD2, XRCC1, MPIG6B, FANCI, CILK1, EP400, TPX2,
MELK, KHK, HELB, NAV2, DTL, POP7, IQANK1, PARD6B, ATP2B1, SMOC1, TRIP13, LPXN, CCNA2, TRRAP, RCC1, NME1-NME2, RAD21, PRC1, ATP5MC1, RBBP8, CBX5, UCHL5, DCLRE1B, PHF19, RFC3,
MSH5, HINT1, ZNF367, TFAM, LRIF1, ASB2, SUV39H1, SIM2, CDC25A, NUP85, PEG10, XTBD1, FIRRM, IFIT1, CENPA, MEA1, CCDC3, GSTCD, ECT2, RIBC2, HASPIN, ODF2, PLPBP, NIBAN1, UBA1,
VDAC3, CEP57L1, PSMC3, DEPDC4, CSF2, PRDX5, LYPD6B, PCNT, NEMP1, ZNF695, PFAS, GMPS, COX20, OAS3, NEK2, RFC4, AURKA, MRPL17, FZR1, ASPM, CENPW, HSP90B1, SNRPA1, ROBO4, PRR11,
CCDC134, MRGPRF, HLA-A, TFAP4, MCM6, NCOR2, RAD18, HMGN1, TEDC2, RNF138, ERCC6L, SUV39H2, CCNE1, TRIM14, TUBB4B, SCLT1, SASS6, DSCC1, RUMY2, CS, FANCM, YWHAE, PMVK, NUCKS1, PSMC5,
PAK4, RBMX, MXD3, NRIP3, BIRC5, COA6, NUP107, NUDT15, KIF20B, CDK16, CENPS-CORT, LMNB2, HMGN3, DDIAS, FOXM1, THSD8, WDR76, MCM4, TNFRSF19, CBL, NUP62, PSIP1, TACC3, HSP90AA1, PAICS,
CKS2, PURB, GPR157, EXOC6, MEGF6, EIF4EBP1, SAFB, TOE1, LGALS1, HNRNPM, PBK, ABHD2, HMSD, CEP70, RBL1, CNRIP1, KDELR2, FANCA, KIF23, FN1, REEP4, MB21D2, TPD52, EIF4G1, NDE1,
CCDC15, PHGDH, TANK, HKDC1, TOP2A, TPMT, TARBP2, CDT1, GTSE1, XPO1, XRCC3, CDKN2C, OXSR1, PITX1, DNA2, SAE1, CABLES2, KIAA0586, DDX39A, TRMU, MAD2L1, EHD4, SPIN4, CKAP5, PARPBP,
ANKRD35, COL10A1, HMGB1, PSMD2, TMEM179, UBN1, CCT7, PIEZO2, STIL, HNRNPC, LSM3, SCARA3, TM4SF1, MPHOSPH9, ERI2, RBM15, TFDP1, LY6K, MAMSTR, MTCL1, H2BC18, ARHGAP11B, FAM110A, NPIPA2, CENPH,
CEP192, TAF15, SACK1D, PAQR4, EIF4H, PHB1, SNRPE, EXO1, PKP4, CCNB2, GPSM2, PHRF1, CENPF, TAF9B, RTKN2, CMKLR1, NETO1, LBR, XKR5, SAMD12, FANCE, SLF1, BRIP1, SLC19A1, HID1,
MNS1, SRRT, STAMBPL1, CENPE, DHFR, SPA17, FEN1, RPA3, AJAP1, BAIAP2L2, TPI1, FIGNL1, PRRC2A, IL40, KPNA6, SMIM44, VBP1, SLC2A4RG, SNRPF, DNAJC9, PABIR2, RAD51C, RACGAP1, SCML1, DONSON,
TXNRD1, HCFC1, WDR54, NME1, JMJD6, C9orf40, E2F7, CEP85, PSMB9, MTBP, ZNF587B, CDCA5, ANLN, CENPL, SPC25, HSPE1, MRPL36, WRAP53, ATL2, PIM3, GLCCI1, FANCD2, DAZAP1, FAM111B, PTTG1,
KRT8, CDK2, CKAP2L, AGO2, RMI2, CHAF1B, ARHGAP11A, CEP72, OIP5, CDCA7L, CMC2, METTL27, KCNH2, TDP1, MICB, HUWE1, DEPDC1, PSMC1, MCM3, ICAM5, KNSTRN, POLH, CYP26B1, SLC38A1, NIPA1,
TRAIP, KPNA2, TNFSF18, BCL2L12, NSMCE4A, GGH, RFC5, NUP188, MAPRE1, RNASEH2A, SDHA, CENPK, RUMY1, NTF3, ARHGEF39, PHLDA1, TMEM106C, GEMIN6, MBOAT1, NUP35, IPO9, CDKN2D, UGCG, PKM, RNF150,
YBX1, DLGAP5, NCAPH2, PSMA4, CYB5B, DYNC2I2, CDK1, PKMYT1, DCK, PSMD14, APOL2, NAGA, INTS8, AUNIP, POLR1A, E2F1, SNRNP200, ASAP2, CEP55, POLD3, STK4, CLIC1, FUBP1, PPIF, STRIP2,
GINS1, GOT2, EREG, ZGRF1, LILRA2, DOCK2, RBPMS2, ZNF714, SCML2, SPDL1, GLI1, ANP32E, ZC3H4, PRR5, MAD2L2, CDA, DBF4B, CALM3, PPP1CC, FAAP24, ABCB6, DCLRE1A, NFE2L3, POU2F2, NEIL3,
NUP214, AFG2A, CHCHD2, MKX, CEP250, ETV4, GDF5, C1QTNF2, CDC42EP3, SKA2, GRK6, NUP153, HIRIP3, S100A10, ANXA3, USP37, TESMIN, AGPAT5, HMGN2, DPF1, NCAPG2, CCHCR1, TMEM201, EXOSC8, SAPCD2,
APOBEC3B, CCDC138, PLK1, POLR3G, TVP23C-CDRT4, CELF1, CDCA8, GGCT, NCEH1, POC1A, BUB1B, CCDC34, KRTAP1-1, GCN1, C2CD4C, MEOX1, PSMG1, EIF2AK4, RPL39L, ZWILCH, CHAC2, FBXO48, CEP128, PRIMPOL, RPL22L1,
POLK, ESCO2, HAUS6, CDCA2, FANCB, PCCB, VRK1, PQBP1, RASSF3, KIF15, RAD51, RAB11FIP1, MRPL14, E2F2, MMP9, SLC37A2, POLD2, SMC4, RRBP1, MASTL, BANF1, EED, NUP98, PBX4, ITPKA,
CDCA3, PTGES3, MCM8, VANGL1, PRPF8, MUSK, UBE2S, FBXO5, CHEK1, U2AF2, OLA1, SSRP1, EME1, PRPF4, KIF20A, EIF5AL1, POGLUT3, KIF18A, SF3B3, CTPS1, BUB1, ALMS1, UBE2T, FUS, ZNF492,
KHSRP, DARS2, C5orf34, PLK4, REXO5, DCTN3, GAR1, BLM, CENPU, TIAM2, CENPP, NUF2, KNTC1, SOX11, CCT6A, SPAG5, RAD23A, CEP295, PLP2, SLC25A21, VXN, ICAM1, SMC1A, AHCTF1, MND1,
HROB, FBL, TIPIN, ZNF257, SERPINB2, NFKBIE, SEC14L3, TPM3, HS3ST3A1, CEP97, COASY, TROAP, TIMM21, DTYMK, ESPL1, SVIP, UNG, COX8A, FOSL1, CCDC18, RBPJ, HMGB2, ANXA2, TIMM44, MCM5,
CDCA7, DNMT1, KRT34, NPIPB9, NUDT1, CKS1B, HMMR, SEMA3D, CENPO, RGN, HMGB3, MKI67, FKBP4, ACOT7, RAI1, PSMA7, RMI1, CENPX, STMN1, VEGFC, ARL6IP6, RNF168, SGO2, PIMREG, SIPA1L3,
SNRPD3, ACOD1, C6orf52, NRM, ACBD7, SKA3, GIMAP2, CDKN3, TCOF1, HAUS3, TRPA1, JPT2, FBXO16, IQGAP3, ENPP1, SUN2, DRAP1, TIPE1, QSER1, CDC25C, FASN, RAD54B, ZFHX2, CCP110, RFC2,
DEPDC1B, NUP205, TIMELESS, ANKRD11, MDC1, PKN3, NRGN, H2AC11, TUBGCP4, NSD2, B3GALT9, C18orf54, RAD51AP1, NHSL3, NCAPG, TBC1D31, ENOSF1, PSRC1, NKX2-6, HELZ2, NUDC, GINS4, CENPI, MFSD2A, SRP9,
SMAGP, POLE, FBXO43, DPYSL3, TNFAIP6, RFWD3, KIF22, BRCA2, CKLF, CCNF, UBE2C, ALS2, MDN1, CEP135, CEP152, HHIPL1, NUP58, RNF26, PRKDC, BRCA1, ZNF697, MPP4, NCAPD2, CIP2A, NDC1,
HNRNPK, ODAD4, BUB3, E2F8, VPS72, LIN9, STC2, PDHX, USP13, H3C7, CENPQ, DIO2, PFDN2, PCDHB11, NDC80, SLC25A5, PSMB8, GEN1, EZH2, MESP2, GAS2L3, CNTF, MLH1, EZR, CLSPN,
DDX11, FANCG, DHX9, MSH6, CEP89, SACS, CLEC19A, CDK15, RUVBL2, ACTR2, ZNF219, NPTX2, BTN3A2, ASF1B, APOO, NUP155, CEP43, PSME2, PSMD11, C4orf46, DENND2A, CHRNA5, CEP20, DCHS1, RBFA,
KIF11, AS3MT, COQ2, TRIM16, YEATS4, PA2G4, KIF24, BIRC3, TOM1L1, GMNN, FAM111A, ZDHHC2, KIF14, ADISSP, CDAN1, SLC25A15, RRM2, KCNN1, SNX5, NUP37, ARL17B, RAD54L2, MIS18A, ILF3, DIAPH3,
TUBA1B, SMTN, RPP30, LYPD6, TMEM97, FANCL, H2AX, HJURP, GJD3, PRIM2, CKAP2, EBI3, SART1, RECQL4, ACTL6A, ATF5, DSN1, RBBP7, NEDD1, LRR1, SNRPB, SKA1, ARL6IP1, RCC2, CHAF1A,
EHBP1L1, CLOCK, XRCC6, SHCBP1, CDK5RAP2, KNL1, EIF4A3, NHP2, FTSJ3, CSE1L, TRAM2, DEK, USP1, TCF19, POLE2, ANK1, WBP11, KIFC1, MXRA5, HDGF, WDR62, POLD1, ITPRIPL1, CDC45, HAUS5,
ZNF530, PPIH, LMNB1, GINS3, CMIP, SAFB2, CDC25B, HNRNPD, H1-5, SUGT1, UHRF1, SLC29A1, SLCO4A1, C21orf58, CHTOP, ATRIP, SNRPG, HELLS, ACTG2, POLA1, KIF2C, TUBB, HSPD1, TEX30, RRM1,
MCM7, HNRNPH1, CCDC150, UPF2, H2AC4, CDC6, L2HGDH, RAB8A, HNRNPA1, LMNA, SRRM1, FANCC, HAS2, LSM5, USP5, MCM10, CSPG4, TAGLN2, ORC6, CFAP20DC, TRIM56, LSMEM2, DUSP19, EVI2A, KIF5B,
SMC3, PIF1, TCP1, RTTN, GABRA3, HNRNPA2B1, TUBA1C, PPP2R5D, IL7R, CDC7, CENPN, DBF4, CPED1, SLC7A1, HNRNPL, GTF3C6, UXT, CBX1, BARD1, OSBP2, FKBP3, TTK, IL32, PRIM1, THOP1,
NEFH, SLTM, TRAP1, KIF18B, CCSAP, PDCD5, THAP10, PSMC3IP, MYBL1, RBM14-RBM4, ZBTB7C, BAZ1B, TRIM6-TRIM34, KIF4A, TEDC1, DDX54, EVI2B, TUBG1, HNRNPH3, DHDDS, EBNA1BP2, CYB5R2, MBNL1, UBAP2, KPNB1,
U2SURP, HMCES, POLE3, ATAD5, SPC24, MMS22L, MGME1, CCDC85C, RBBP6, MZT1, BRI3BP, COPS6, ARHGAP33, UQCC3, DNMT3B, LRRC37A2, WDHD1, BCAT1, SNX27, HAUS8, TMPO, CHN1, MRPS24, H2AZ1, HNRNPF,
CHEK2, MTHFD1, PCNA, KANTR, UBR7, NPIPB13, MAP4, RAB1B, KIF2A, SUZ12, ICMT, TARDBP, MTFR2, CMSS1, KDM2B, LIN54, ENO1, POLR1B, BORA, HACD2, MRPL51, H2AZ2, PAF1, TYMS, CBR3,
NUSAP1, KRT15, ZNF594, POLR3K, SNRPA, NASP, PDAP1, NAP1L4, RAB33B, MSH2, MYBL2, PARP1, SLC25A10, TMEM109, NCAPD3, CDCP1, LSM4, ZWINT, STK39, EXOSC10, PSMB3, MRE11, PCLAF, CCNE2, PPM1G,
DOCK10, SFPQ, PTBP1, SEC61A2, NPM1, CYP39A1, GINS2, CENPM, CDCA4, HAT1, HLTF, ADORA2B, CNTRL, CORO1C, PSMD3, SLIT2, KRTAP2-3, LRRC59, GAPDH, CCNB1, INCENP, LRRIQ3, POLA2

Down-regulated or lower (923):
PLBD2, FHIP2B, SLITRK4, LURAP1L, SIX4, ADAMTS10, RNF11, TMEM248, GALNT10, ABHD5, FZD8, ACOXL, IDUA, LRRC71, TNFRSF21, POLD4, SNCA, C20orf141, TIMP4, BDH2, SPSB1, SLC25A46, TLE5, DNAH10, NEK6,
RNF144A, CHMP1B, FNDC3A, MAP4K5, KIAA1755, MAPKAPK2, DSPP, LLGL1, LPCAT3, SPARCL1, DLX2, LTBP3, MAN1A1, CERS1, TMEM132B, MMP24OS, LRIG1, GNPTG, GBA1, ITM2B, TCN2, PLEKHA6, RORA, SCPEP1, TNFRSF14,
ADGRL2, DHRS3, GDF10, RAI14, LMBR1L, EID1, C14orf132, MYCBP2, SECISBP2L, SAMD11, PTGFR, METAP2, CTSO, INSYN2A, BTG1, GALNS, B3GNT9, LHFPL6, NCSTN, CYS1, ATP13A2, TPST1, SFTPA2, ZBTB47, TMEM50B,
SELENOP, P4HA3, C1QTNF1, DNAJC4, DPT, ZFTA, SLC7A7, RNF187, SDF4, NSMF, LARGE1, KCNK15, DAZAP2, TLL1, KLF12, TUSC3, EPDR1, EPS15, EDNRA, PTTG1IP, MLLT6, LGMN, DENND10, DPY19L3, ANTXR1,
ZNF275, GLMN, MMP19, ATP8B2, GLB1L, HSD11B1, FOSL2, DISP1, LDLRAD4, IQGAP2, ID4, ATP6AP2, TMEM263, DEPP1, MAPK3, SIAE, CES2, VWCE, DIXDC1, PLA2G6, SLC66A3, TMEM127, PNPLA2, ZNF532, PITPNC1,
IFI30, ZDHHC24, ADAM23, SHISA4, CDK14, TBX3, MMP28, SPRY4, GPR137B, DHRSX, DNAJB9, SLC2A13, CD68, P2RY10, DDOST, TK2, TCEA2, BBS2, NUDT9, ORMDL1, TMEM94, FGF14, RHBDD2, GLMP, ADTRP,
SMIM43, LRP3, GPC2, DMD, TMEM47, ELMOD1, LAMC1, ATP9A, GPR137C, SLC39A6, PLXDC2, ITM2C, KCNH8, MMAB, GRN, MFSD1, S1PR1, ATP6V0E1, TSPAN15, LEFTY2, FRZB, PCDHGA6, FAM13C, TRABD2B, GGT7,
SUMF1, SERTM2, ACVR1, DDR2, RABL2A, MRAS, FURIN, GOLGA8B, PCDHGB1, UNC5C, DDHD1, ACAD10, STAT3, ENOX1, SPON2, MAN1B1, PHC2, ZSWIM5, PCDHB15, MMP14, RABL2B, SLC30A1, CMTM3, PKIA, EBF1,
C6orf141, PBLD, ECM1, LNX1, NEFM, SCARB2, IFITM1, EXT2, VPS9D1, NUDT3, EFR3B, SEC61A1, PERP, SYPL2, PITPNM1, PLA2R1, LPL, ANKRD29, L3MBTL3, MSANTD3-TMEFF1, STARD5, BPNT2, DDR1, VPS41, RPRM,
MEX3A, CAMK1G, FBLN1, EPHA3, RUBCNL, CYBRD1, TMEM59L, ZBTB16, RAB13, MICAL1, LTBP1, INPP4B, CLCN7, PHLDA3, TMEM8B, KAZN, RNF130, BACH2, RNF215, SLC1A2, MAP3K4, TCEAL8, ABCA6, GPX4, CD99L2,
ENDOD1, SYT14, TSPAN3, GSTM5, TMOD1, CDH2, TMEM59, RUNX1, NID1, DLX3, GALNT1, MMP11, IDS, TSSK2, VPS51, CNKSR2, PRICKLE2, LHX9, PODN, ASAH1, DGAT1, BMAL1, PCDHGA7, OAF, PCDHB5,
RRAGA, P3H3, PCDHB16, RAI2, MGST3, PIGS, GPNMB, PCDHGB6, ZCCHC18, CHRM2, PLD3, TMEM204, CACNA1C, ANGPTL4, HYAL2, POGLUT1, PRTG, TRIB2, LAMP1, B3GALT4, IGF1, PAPLN, BCL6, NECTIN3, HEXB,
SRPX2, PCMTD2, SHC4, LRRC75B, MGP, PCDHGA4, HOXA3, ID1, TRIM22, ALDH2, ADAMTSL4, PTHLH, TCEAL6, GPR161, TRPC3, APOE, HLA-E, EGR4, RBM11, SGK1, GRID2, GLUL, KAZALD1, PEDS1, HHAT,
WHRN, ACP5, RUSF1, RBL2, RASL11A, PLXND1, SLC67A1, SGCE, PCCA, HAND2, ITGB5, MXI1, CDPF1, TRAPPC14, SLCO3A1, ANKRD10, IRS2, AKAP12, CES4A, F2RL2, CTSD, BIN2, AASS, SMPD1, ZDHHC1,
ZEB2, HBP1, SLC29A4, MAN2B1, RAB5B, BRIP1, C1QTNF5, MFSD11, ZNF251, ADGRB3, SLC6A16, REEP5, FRMD8, STX12, TSPAN31, ZBTB10, MYO1D, FOXO1, STPG3, PBXIP1, TMEM106B, NCOA4, SYCP2, ZNF425, OR56B2,
SH3BGRL, TBC1D16, TRAPPC6A, UFM1, C1orf226, IGF1R, PLAT, C17orf107, GASK1B, FST, FZD1, ELOF1, ITPRID2, LIMS4, WASHC2C, IRS1, SGSM2, SSR4, CCDC146, FKBP9, SNX30, C1GALT1C1, SLC44A5, PHOSPHO1, FBXW7,
SERINC2, CD276, RAB31, APPL2, TBC1D2B, PCDHB6, UBE2H, ABTB1, ZNF449, OCEL1, STOM, PRAF2, GSTM2, CD59, SPATA20, EPHX1, ARHGAP24, DGKI, MFAP2, SMIM10L2B, NLGN4X, NDRG4, UST, ERP27, TSPAN2,
RGS2, PGR, CPM, THRB, NTN5, CCND1, RNASET2, WBP1, WASF3, MBNL2, NRBP2, ZMYND11, YAP1, JAK1, SEC14L2, PLXNC1, UPK3BL1, ERLN, MXD4, PABPC5, CMTM6, PLPP4, TIMP2, BEND5, FKBP10,
PLPP3, FAM171A2, OXR1, CALCRL, CNPY4, PTPRU, TMOD2, DNPEP, MINDY4, CPXM1, AGXT, RASL11B, DNASE2, CNTN4, PPARG, APLP2, TSC22D3, BECN1, SH3D19, MGAT4B, BACE1, ABHD17C, ADRA2C, RAB6A, HIVEP1,
RARB, PHLDB1, FBLN5, MXRA8, FYN, TMEM178A, CCN4, ITFG1, TMEM121B, UNC5B, PRKG1, DCAF8, TMEM215, TUB, CTSK, IL21R, NUDT18, USP46, TMEM150A, FCGRT, CAMK1D, GRIA3, PLCL1, SLC6A8, PDE10A,
MAP1LC3A, CELF4, MEGF8, NTS, HGSNAT, NOX4, ST3GAL6, HOMER1, CCDC106, CORIN, ATRAID, BBLN, IFITM3, MUSK, EMC10, PLXNB1, FAM8A1, COLEC11, MCL1, DPP7, LAMP2, PABPC4L, NADSYN1, PCMTD1, LEPROT,
SLC10A3, SH3GLB1, MINAR1, APP, EPYC, CD302, GABARAP, ANKRD33, CHSY3, EFEMP2, PTH1R, KCNA3, GNPTAB, CREG1, KCND2, MMD, TMEM117, YPEL3, SESTD1, FNBP1L, TECPR2, TMEM255B, ESYT2, IRX2, ALDOC,
MICOS10-NBL1, ZFP92, GRID1, SLC16A4, ATOH8, LRP10, CHPF2, EIF4A2, SOS2, WDR45, MARCKSL1, LIMK1, PTN, CRTC1, VASH1, PRKAB2, PSKH1, NISCH, DOCK6, OLFML3, ADAMTS7, THNSL2, DNAAF3, PRKG2, EFNB2,
LAMB1, GNA13, ADGRF4, LMF1, STRIP1, CCDC74A, ATG13, MTSS1, LZTS3, SSC5D, SKAP2, CST3, ETNK2, DAW1, TENM4, CDKN1C, STS, TMEM179B, NPC2, ALOX5AP, MDM2, PLEKHA1, PAPPA, DRAM1, TM7SF2,
DOK6, PIK3C3, LAMA2, CTSF, TMTC4, FAM3C, FAM110B, ST14, SLC31A2, UXS1, EEA1, UBE2Q2, SH3YL1, AK3, EPAS1, HSPB6, ATP2C1, PCDHB10, PTK7, SLC22A17, F2R, BICD1, ERGIC3, TTLL3, CRYGN,
PEPD, IGBP1, HSD11B1L, SLC40A1, ERGIC1, IFITM2, GPC4, TMEM225B, ACAD11, PITPNM3, SALL1, MAN1C1, ACVRL1, MRC2, ZNF821, CDIPT, PAMR1, TSPAN6, SVEP1, ZER1, CPQ, ACSL1, FNDC1, ID2, CARD6,
HEXA, CHST2, RASA4B, HPS1, RCN1, HEBP2, ST6GAL2, ASPN, TAFA2, NCAM2, TMEM98, OSGIN2, TRAM1, CSGALNACT1, STAT6, OSBPL9, ZNF497, EFR3A, ING4, LGALS3BP, SULF1, PDLIM5, CCDC85A, UBE2D1, ANTXR2,
PACS2, RHOJ, ABCA9, IFITM10, WDR86, PCDHGA2, DLX5, ST6GALNAC6, SHC2, HOXA5, EPC2, PCDHGB2, HIPK3, SDC2, PRRG1, TAX1BP3, ACKR4, PRNP, CCN2, SEL1L, PRIMA1, COL19A1, PTPRA, LY96, CCDC92,
TYRP1, CTSA, VAMP3, SLC7A8, SSBP3, PLEKHG2, SERINC3, SATB2, TRANK1, ECM2, ARSG, FEM1B, SLC38A1, LTBR, TMEM129, RNF146, METTL9, MCOLN3, LAMA4, GGTLC2, NIPAL2, TFAP2A, OR2C1, PXYLP1, CADM1,
CISH, MDK, CLU, CUX1, TBC1D9B, CRTAP, ARHGAP5, MEX3B, SPSB3, TLR4, GDE1, ADAMTS2, CLIP2, EXOC7, SOX4, TPT1, IMPACT, FAM219B, FRAS1, DUSP22, NAGLU, NOP53, PGAP6, KLHL9, VOPP1,
GAB2, ERCC6, ANGPTL2, HCRTR1, TENM3, GLI4, GRIA1, FKBP5, C11orf52, SIDT2, WIPI1, PDGFRA, SNRPN, HAGHL, MARVELD1, UPP1, GRINA, CTXN1, ADGRL4, FTH1, OS9, PSG5, TLCD4, TBX18, INSYN2B,
CCNG2, FNDC4, LCE2A, GAS7, CYP2E1, DTNA, C6orf89, TMED7, B3GALT1, ZFAND5, CHRNE, HSD11B2, BTG2, PTPN21, ACD, AGPAT4, ALDH1A2, NINJ2, RIN2, MFAP3L, FOXN3, GSN, TMEM86A, CD81, CGGBP1,
NALF2, SKIL, ZFP36, SAP30L, TSPAN13, SCN9A, PCYOX1, SARAF, MTCH1, PLPP2, GLB1, RASL10B, CFAP73, GUCY1A2, PXT1, AFAP1L2, UBE2E3, RGCC, KCNA4, SORL1, SPG21, COL18A1, PARM1, EPS8, KDSR,
FLRT2, SREBF2, CTTNBP2NL, SNCAIP, IL1R1, LMBRD1, CHORDC1, GIPR, PDE1A, SMAD9, HNMT, PPIC, NUMB, FBXO32, ZDHHC9, MPZL1, ANO6, TSPAN11, ITGA11, IGFBP6, FASN, NAV1, CD200, HFE, TBC1D5,
YPEL2, KIAA1191, PROS1, RRAGB, RASA4, PRCP, ACSS3, ADGRA3, ERAP1, AMPH, SFRP4, PLSCR4, PTPRM, TXNDC16, RPL17-C18orf32, LMCD1, HM13, ITPKC, SERPINE2, CFH, BMP1, GNS, SRPX, PNRC1, PPDPF,
YPEL5, CADPS2, HTRA1, GSTK1, SEMA5A, SLCO5A1, DPP4, TMSB4X, DEAF1, SLC35E2B, KDM4B, CALCOCO1, PCDH10, EML3, BRINP1, TCF25, RHOU, ZNF517, TRPC4, TGOLN2, ISYNA1, IGFBP4, EDEM2, GTF2IRD2B, RNF122,
EDA2R, LRRC32, OTULINL, RAB43, FBLIM1, TSPAN5, EPHA6, GSDME, RAB9B, SCD, DAPK2, ZNF610, KANK2, MDGA1, SLC37A3, SLC47A1, KDM7A, HEPH, RNF103, IL13RA1, RYK, NUCB1, RGL3
